Gene set: Genes Changed In Pvalb/Th-expressing Interneurons Of zQ175DN Vs WT PMID32681824
Species: Mus musculus
Database: Enrichr library HDSigDB Mouse 2021
Study: PMID:32681824
Set type: gene signatures collected for Huntington's disease research
Resource: https://www.hdinhd.org/

Genes (344):
Ablim3, Adcy1, Aff4, Agap1, Ago2, Ago3, Ahi1, Akap8l, Alcam, Ank3, Ap2b1, Apba1, Arglu1, Arhgap5, Arih1, Arl15, Asic2, Astn1, Astn2, Atp1a3, Atp2b1, Atp2c1, Atp6v0b, Atp8a1, Atxn2,
B3galt1, Bcr, Braf, Brinp1, Btaf1, Cacna1c, Cacna2d1, Cacna2d3, Cacng2, Camk1, Camk2a, Camk2g, Camta1, Ccnt2, Cdh11, Cdh18, Cdh20, Cdh4, Celf1, Cemip, Chd6, Chl1, Chsy3, Ckb, Clstn3,
Clvs1, Cnksr2, Cnr1, Cpe, Creb1, Csmd1, Ctnna2, Ctnna3, Cttnbp2, Cux2, Cyria, Dctn4, Ddx17, Ddx24, Dgkg, Dgki, Dhx36, Dmxl1, Dnmt3a, Dock10, Dscam, Dscaml1, Dync1i1, Dzank1, Eepd1,
Efna5, Elavl2, Elmo1, Elovl6, Enox1, Epb41l3, Epha6, Epha7, Erbb4, Erc2, Esrrg, Etv1, Etv5, Evl, Ext1, Fam135b, Farp1, Fbxl20, Flrt2, Fnip2, Frmd4b, Fry, Fstl4, Fubp1, Fus,
Gab2, Gabbr2, Gabra2, Gabrd, Gad1, Gnal, Gnao1, Gnas, Gpc5, Gpr176, Gpr83, Gpr88, Gria2, Grid2, Grik4, Grin2a, Grm7, Hdac9, Hip1, Hipk2, Hnrnpa2b1, Hnrnpu, Homer1, Hpcal1, Hs3st4,
Hs6st3, Hsd17b12, Hspa4, Hunk, Ice1, Il1rapl1, Ints6l, Iqsec1, Iqsec2, Iqsec3, Itfg1, Jakmip1, Jarid2, Kansl1, Kcnab1, Kcnc2, Kcnd2, Kcnh1, Kcnip1, Kcnip4, Kcnj6, Kcnmb2, Kcnq3, Kif21a, Kif2a,
Kit, Klf12, Krit1, Ksr2, Ldlrad3, Lgi1, Limch1, Lingo2, Lnx1, Lrch1, Lrp1b, Lrrc4c, Lrrc7, Lrrtm4, Luc7l2, Lurap1l, Macrod1, Magi2, Map3k13, Mapk10, Mast4, Matk, Mbnl1, Mctp1, Mdh1,
Mef2c, Megf11, Meis2, Mgll, Mib1, Mkx, Msra, mt-Atp6, mt-Co1, mt-Co2, mt-Co3, mt-Cytb, mt-Nd1, mt-Nd4, Mtdh, Mtus2, Myo1e, Myrip, Myt1l, Naa15, Nckap1, Nek7, Nkain2, Nkain3, Nktr,
Nlgn1, Nlk, Nmnat2, Nmt2, Nol4l, Nptn, Nr3c1, Nr3c2, Nr4a1, Nrg1, Nrxn2, Ntm, Nvl, Nwd2, Nxph1, Olfm2, Osbpl10, Osbpl3, Osbpl6, Osbpl8, Oxr1, Pacsin1, Pam, Pard3, Pbx1,
Pbx3, Pcdh7, Pcdh9, Pced1b, Pcgf5, Pde10a, Pde3a, Pde4dip, Peg3, Penk, Phactr1, Phc2, Plcl1, Plcl2, Plekhh2, Plekho1, Plp1, Plppr4, Plppr5, Plxnc1, Pnisr, Ppm1e, Ppm1l, Psma1, Psme4,
Ptprd, Ptprn2, Ralgapa2, Ralgps1, Rarb, Rasal2, Rasgef1b, Rbfox1, Rbfox3, Rbm25, Rere, Rev3l, Rgs7bp, Rims1, Rmdn1, Rnf144b, Rnf24, Robo2, Rock2, Rsrp1, Runx2, Ryr3, Senp6, Sertad2, Setbp1,
Sf3b1, Sfpq, Sgce, Sgk1, Sgms1, Sh3rf3, Shank2, Shank3, Shc3, Sik3, Slc22a17, Slc23a2, Slc24a2, Slc35f1, Slc4a4, Snap25, Snx24, Snx29, Sphkap, Spire1, Spock1, Spop, Spred1, Spred2, Sptan1,
Srgap2, Srgap3, Srpk2, Srrm2, Srsf1, Srsf2, St8sia4, Strn3, Syn2, Syne1, Tbc1d5, Tcaf1, Tcerg1, Tenm2, Tenm3, Thra, Thsd7a, Tiam1, Tln2, Tmem108, Tmem196, Top1, Trim9, Trps1, Tspan9,
Ttc14, Ttc19, Ttc3, Ttc39c, Ttc7b, Ttr, Ubn2, Usp9x, Vsnl1, Wipf3, Wnk2, Wwox, Xpo7, Zbtb11, Zbtb16, Zdhhc2, Zeb2, Zmym4, Zranb2
